# TENT4A

Organism: Homo sapiens
Source: CM4AI KOLF21J CRISPRi Gene Perturbation Atlas, Harmonizome

Up-regulated genes (216):
ACOT12, ADAD2, ADK, AMOT, ANK3, ANKRD20A1, APOBEC3A, APOBEC4, ARHGAP17, ARHGDIG, ARID3B, ARSI, ART4, ASB14, ASCL1, ASCL3, ASTL, AZGP1, B4GALNT2, BARHL2, C13orf46, C1QTNF1, C9, CCDC17, CCDC81,
CCDC87, CCR8, CD274, CD300LF, CELA1, CENPU, CEP128, CERS5, CFP, CILP, CIMIP7, CLDN2, CLDN22, CLDN5, CLEC5A, CPXM2, CRYBB2, CSF1R, CST1, CST4, CSTL1, CUL4B, CXCL11, CYBB, DBF4,
DDIT3, DIRAS3, DMRT3, DMTN, DNASE2B, DND1, DSG1, DYNLRB2, EDN3, EIF4E2, EIF4G2, ELOVL3, EMCN, ERAP2, ERICH3, F2RL2, FABP9, FAM180A, FAM20A, FBXO34, FGD2, FNDC5, FOLH1, FOXA1, FRK,
FRMPD1, GCSAM, GMNC, GMPPB, GNRHR, GOLGA6A, GOLGA8S, GP6, GRIA4, GSC, GUCA1C, H2AP, H3C3, HAND1, HKDC1, HLX, HPSE, HRCT1, HS1BP3, HSD17B11, HSD17B13, HSPA4, HTR3E, HTR6, IFIT1B,
INHBB, INSR, INSYN2B, ITK, KCNK10, KCNK9, KIN, KLHL41, LAMB3, LMOD3, LPCAT4, LRRN4, LY6G6D, LYSMD4, MAGEA2, MAGEB3, MAP3K19, MCHR2, MLC1, MPC2, MSC, MTX3, MYBPC1, MYO9B, MYOM3,
MYOZ2, NDUFS4, NDUFS7, NEK10, NEUROG2, NHS, NKX2-5, NNMT, NPIPA5, NPIPA8, NTRK1, NXNL1, OPRM1, OR51B5, OR51I2, OR56B1, OR56B2, OR6J1, P2RX6, P2RY13, PAX9, PCDHA2, PCDHGC4, PDF, PGC,
PHACTR4, PINX1, PLA2G2C, PLAAT2, PLCH2, PLIN2, PNLIPRP1, POC1A, POLR2M, PRRT1B, PRSS33, PSG9, PTPN22, PTPRQ, RAB24, RASL12, RELL2, RGS4, RIPK3, RNASE3, RXFP4, S100A9, SAMD11, SEMA3A, SEPTIN12,
SERINC5, SHOX2, SIX2, SLC11A1, SLC13A2, SLC22A16, SMIM45, SP9, SPARC, SPDYE11, SPMIP10, SRARP, SRMS, SRSF12, STAT3, STMN4, TACSTD2, TCAF2, TEX101, TEX52, TLX2, TMEM191B, TMEM271, TMEM72, TNFSF10,
TRIM75, TTLL8, UROC1, USP32, ZACN, ZAP70, ZAR1L, ZC3H11B, ZG16, ZNF132, ZNF143, ZNF182, ZNF19, ZNF471, ZNF488, ZNF519
